# Short Term U2Af1 S34F GSE66793 1

Organism: Mus musculus
Source: Enrichr library RNAseq Automatic GEO Signatures Mouse
Set type: genes differentially expressed between conditions of a GEO RNA-seq study

Up-regulated or higher (250):
Txnl4a, Shisa2, mt-Atp8, Aifm1, C2cd4c, Bccip, Mrpl9, Ndnf, Acadm, Gm15043, Impa1, Bpifb1, Mfap1a, Mtres1, Zfp618, Smc2, Hspd1, Pnn, Bdh2, Smc1a, Cbx1, Fam169a, Rnf115, Nucleolin, Cd164,
H2ac25, mt-Nd2, Grap, Gm15039, Dock1, Gja5, Gm16353, Fzd4, Gpatch4, Snrpg, Abcd3, Grip2, Ccdc47, Cdc123, Gan, Lclat1, Hnrnpa2b1, Selenoi, Dmc1, Gmnn, Npat, Msh6, Tars3, Kcnc3, mt-Cytb,
Gopc, Ptpn3, Vps36, Snrpd1, Cbx3, Lamp2, Ide, Adam21, Lsg1, Pip4p2, F3, Zfand1, Map10, Orm2, Rpl4, Dync1i2, Tardbp, Clvs2, Dcp2, Igkc, mt-Co2, Rnf17, Ighg1, Camsap2, Gm5931,
Alms1, Bola3, Neto2, Ccdc34, Gm5641, Slc16a1, Nol11, Cnot9, Retnlg, Rbm34, Ppp2cb, Ddx50, Bax, Igkv5-39, Stag3, mt-Nd4, Tfg, Sarnp, Atp2b1, Psmb7, Dnaja2, Cxcr4, Gm12543, Gm7399, Cd14,
Tomm70a, Pus10, Cenpe, Zfp429, Yy2, Brca2, Psma6, Zmat2, Gm13092, Gm1818, Trp53inp1, Tnfrsf10b, Cep15, Ptges3, Rsbn1, Nup155, Gm15807, Ppa2, Srpk2, Fastkd3, Gm18306, Zfp365, Mbnl3, Gm43841, Ap3s1,
Ssb, Fbxo36, Tcp10b, Samd4, Dut, Armc1, Zkscan1, Rbm25, Cndp1, Kcnj15, Tgfb2, Mfap1b, Naa50, Qser1, Lancl2, Cacna1b, Senp8, Zmat3, Psmd14, Tmed10, Psmd12, Fam221a, Coq7, Cdc40, mt-Atp6,
Chchd10, Gm13233, Nuf2, Ssr3, Upf3b, Cgas, Ints8, Sf3a3, Pin4, Dld, Dkc1, Snx2, Idi1-ps1, Serpine1, Epha2, Atp6-ps, Mif, mt-Nd1, Eif1a, Phf11c, Phlda3, Enox1, Pum3, Hmgn5, Ccdc82,
mt-Nd6, Syncrip, Plekhf2, mt-Nd5, S1pr3, Rbbp7, Elapor2, Morc2a, Pno1, Metap2, Itgb2l, Ddx46, Klhdc4, Alg10, Polk, Mrpl39, Mrps18b, Dbt, Gm6793, Sptssa, Gabpa, Eif5b, Col20a1, Carhsp1, Cbx5,
Cd47, Lrr1, Atn1, Pomp, Cul2, Tex261, Zcwpw1, Pcnp, Gm45062, Gm15042, Cct8, Hmcn2, Flvcr1, Serbp1, G3bp2, Phex, Nol8, Septin11, Hebp2, Amot, Api5, Fam133b, Zfp770, Hspa9, Smc4,
Eri1, Anxa3, Arl6ip4, Eda2r, Plcxd2, Llph, Obi1, Dlx6, Smc3, Tmem19, Zfp1008, Mmachc, Rrm2, Gm18359, mt-Nd4l, Nudcd2, Gm7451, Snrpf, Dhx36, Abcb7, Nat8f3, Pdia6, Hsbp1, Camk4, Tcea1

Down-regulated or lower (250):
H2bc3, Cd36, Antkmt, Rpl19-ps12, Lgals3, Synrg, Sdsl, Vpreb3, Gmpr2, Cfh, Anapc2, Klrb1f, Hlcs, GM9864, Cxcl16, Gm6043, Mycl, Kif9, Pira2, Magix, Ctsf, Tatdn2, Gsn, Rab37, Slc9a9,
Chpf2, GM14548, Zfp513, Gm6560, H2-Pa, H4c12, Ppp1r15a, Tmem35b, Ifi205, Cd226, Gcsam, Irf8, Kctd14, C1qtnf12, Cavin1, Tmem38b, Stox2, Pou2af1, Msr1, Ppm1m, Fes, Ciita, Clec1a, Phf11a, Stxbp2,
Epsti1, Tango2, Sun1, Ctbp1, Arhgap4, H1f2, Trim34a, Mknk1, Npepl1, H2-T7, H2-Ob, Flot1, Arhgef37, Ms4a6c, P2ry10, Naga, Prpsap2, Nudt6, Sla, Itga2b, Fermt3, Zbtb46, H2-Ab1, Ptger4, Clec4a1,
Pank4, Gbp2, Tmsb15b1, Rplp0, Clec9a, Klhl26, Clip2, Id2, Zranb3, Hvcn1, Card11, Cd27, Miip, Tstd2, Samd9l, Klc1, Otos, Stx2, Ncapd2, Klrd1, Cyb5a, H4c11, Selenbp1, Fahd2a, Cst3,
Afap1l1, Mxd3, Uba7, Cytip, Gm28539, Jrk, Ccdc8, Or10aa1, Anxa4, Rpsa-ps9, Frey1, Ptgr3, Gstm5, Anxa2, Klf1, Tlr11, Rnd3, Gm6863, Gtpbp1, Tpst2, Ly86, St6galnac5, Clk3, Xrn2, Hsd3b7,
Arl11, Insl6, Gm9790, H2-Aa, Rab39a, Cyth4, Tlr3, Gm12470, H2-DMb1, Crip1, Pgghg, Ckb, Marchf1, Gbp9, Prkg1, Ifi204, Them7, Unc119, Batf3, Itga8, Cxcr3, Nqo1, Ajuba, Tasl2, Orai3,
Gtf2i, Sh3gl1, S100a4, Ccdc163, Aif1, Timp3, Plbd1, Trim21, Gm28778, Ctsh, Fmo1, Adgrg5, Itgb7, Fgf3, Eef2k, H2-Oa, Susd1, Hps5, Fchsd1, Gpr137, Pafah1b3, Cd300lg, Hnrnpl, Unc13d, Cd209a,
Lrrc25, Pspc1, Hnf4a, Aldh1a1, Zfp366, Rnase6, Decr1, Ubb, Clec4a3, Spice1, Yipf3, Ms4a4b, Hck, Gypa, Naaa, Smim5, Rps19-ps7, Gm4459, Gm13226, Dynlt2b, Pycard, Clec4g, Nwd1, Itgb2, Slamf8,
Gm2541, Lsp1, Clec4b1, Cdkn2d, Plxdc1, Fcrla, Gm26712, Pirb, Spn, Amdhd1, Slc46a3, S100a10, Ms4a4c, Hsd17b8, Egfl8, Gna15, Urb1, Fkbp1b, Rtl5, H2-T23, Irf5, H4c2, H4c3, Pex6, Tmem40,
Klrk1, Gm9083, Atg4d, Pdzk1ip1, Plekho1, Arhgap19, Itga1, Cpvl, Gm8225, Pced1a, Jpt1, Eif4e3, Pld4, AIM1, Pira13, Ggh, Kmo, H2-Eb1, H3c3, Naip5, Smim3, Ddah2, Irf4, Afg3l1, Myo1g

Study: GSE66793
